SESN2
Homo sapiens, CM4AI KOLF21J CRISPRi Gene Perturbation Atlas, Harmonizome

Up-regulated genes (225):
ABCC11 ACIN1 ACKR1 ACSL5 ACSM2A AGAP5 ALKAL2 ANGPTL8 ANKRD55 AQP7 ARVCF ASB12 ASCL1 ASIC3 ASTL BAMBI BDKRB1 BFSP2 BHLHA9 BNIP1 C19orf67 C3orf80 C8orf74 CACNA1S CADM3
CALCRL CCDC190 CDC42EP2 CEP295NL CFAP141 CFP CHD1L CHRDL2 CIST1 CLCNKA CLDN16 CLDN9 CLEC14A CLEC19A CLEC4G COPZ2 CORO1A CPA2 CTAGE9 CTRB1 CTXN2 DAO DBI DBNDD1 DCLK2
DEFB131B DEUP1 DGCR6 DHRS13 DNAAF8 DOK1 DRC5 DSG3 EBF4 EDN3 EPHA10 ERFE EXTL1 FABP2 FAM178B FARP1 FGF10 FGF7 FLVCR1 FNDC9 FST GATA3 GDF7 GDPD4 GEMIN8
GGACT GLIPR1L2 GMCL2 GNGT2 GOLGA8M GPR18 GRHL3 GSDMA GUCY2F H2AC15 HAMP HAPSTR2 HBA2 HLA-DQA1 HMGA2 IRX4 ITK IZUMO4 KCNA6 KCNIP2 KCNT1 KIF4B KLHL21 KLHL5 KLHL6
KLK11 KRTAP13-4 LCN8 LOC107986837 LOX LTB MAB21L3 MAEL MAS1 METTL21C MIA MLC1 MMP20 MRPL30 MS4A15 MS4A5 MYOT NANOS2 NAP1L5 NFILZ NHLH1 NHLRC1 NKPD1 NPC1L1 NPIPA9
NTRK1 NUPR1 ODAD3 OPRK1 OR2J3 OR5P3 OSBP OSR1 OTOF OTOP3 PCSK6 PIH1D1 PITX2 PLB1 PLVAP PNMA6F POM121 POM121L2 PRDM6 PRICKLE4 PRKAR1A PROX2 PRR22 PRSS22 PRTN3
PTGES3L PXDC1 PXT1 R3HDML RAB40AL RASGEF1A RCSD1 RGS8 RHOV RIMBP2 RNASE9 ROPN1L RORC S100Z SACS SAMD4A SAP30L SCRT2 SEL1L2 SELE SH2D7 SH3GL3 SHC4 SHISA3 SHOX2
SIGLEC7 SLC12A2 SLC16A5 SLC23A3 SLC2A7 SLC30A6 SLC31A2 SLC36A4 SLC38A3 SLC3A1 SLC5A2 SLC6A12 SLC9A2 SNAI2 SNTN SORCS3 SP4 SPHK1 SPINK14 SREK1 SRMS STARD13 SUMF2 TAF4 TBX1
TBX10 TCF25 TCHH TGFB1I1 THBD TIGD3 TIGIT TM4SF1 TM4SF20 TMEM150B TMPRSS6 TRIM74 TSGA13 TSPAN19 TUBB2A UBXN11 UGT2B7 USP26 UTS2B VIT VXN ZBTB49 ZC2HC1B ZNF80 ZNF843
